Organism: Homo sapiens
Source: Harmonizome dataset LINCS L1000 CMAP Signatures of Differentially Expressed Genes for Small Molecules
Set type: small molecule perturbation
Association: gene-small molecule associations by differential expression of gene following small molecule perturbation
Measurement: gene expression by L1000 assay

Increased expression (35):
ATF4, BTG1, CD55, CEBPB, CHAC1, CHI3L1, CHIC2, CSTA, CTH, CXCL8, DDIT4, DNAJB9, DUSP5, EGR1, EGR3, GADD45A, GDF15, HMOX1, IER3, ISG20, MAFF, MCL1, NFIL3, PCK2, PMAIP1,
PSAT1, S100P, SLC38A1, SLC3A2, SLC7A11, STC2, TSC22D3, TXNIP, TXNRD1, XBP1

Decreased expression (8):
- ANXA4 (annexin A4)
- HSPA1A (heat shock protein family A (Hsp70) member 1A)
- TUBA1A (tubulin alpha 1a)
- CD24 (CD24 molecule)
- NELL2 (neural EGFL like 2)
- MAGED1 (MAGE family member D1)
- 1060P11.3
- SOX2 (SRY-box transcription factor 2)

Gene list: BRD-K94325918_-666_A375_6.0_h_10.0_um
